LJP005 HEPG2 24H-NVP-AUY922-0.37
Homo sapiens, Enrichr library LINCS L1000 Chem Pert

Set type: genes differentially expressed after treatment with a drug or compound
Resource: https://clue.io/

Up-regulated or higher (102):
- DAB2 (DAB adaptor protein 2)
- FOXJ3 (forkhead box J3)
- UBXN7 (UBX domain protein 7)
- ANKHD1 (ankyrin repeat and KH domain containing 1)
- NCOA3 (nuclear receptor coactivator 3)
- ABHD4 (abhydrolase domain containing 4, N-acyl phospholipase B)
- MYO10 (myosin X)
- DUSP14 (dual specificity phosphatase 14)
- OLFM1 (olfactomedin 1)
- STAB1 (stabilin 1)
- CGA (glycoprotein hormones, alpha polypeptide)
- ASMTL (acetylserotonin O-methyltransferase like)
- USP12 (ubiquitin specific peptidase 12)
- BBX (BBX high mobility group box domain containing)
- IGF2BP3 (insulin like growth factor 2 mRNA binding protein 3)
- ACP3 (acid phosphatase 3)
- BSG (basigin (Ok blood group))
- MARCKS (myristoylated alanine rich protein kinase C substrate)
- ATP2B1 (ATPase plasma membrane Ca2+ transporting 1)
- ABCC4 (ATP binding cassette subfamily C member 4 (PEL blood group))
- MPZL1 (myelin protein zero like 1)
- XIST (X inactive specific transcript)
- HSBP1 (heat shock factor binding protein 1)
- HSPB8 (heat shock protein family B (small) member 8)
- MSMB (microseminoprotein beta)
- SELENOP (selenoprotein P)
- C1QB (complement C1q B chain)
- STS (steroid sulfatase)
- SCARB2 (scavenger receptor class B member 2)
- TXNIP (thioredoxin interacting protein)
- TBC1D4 (TBC1 domain family member 4)
- FBXO11 (F-box protein 11)
- CLIC5 (CLIC family member 5)
- NDRG1 (N-myc downstream regulated 1)
- CLSTN1 (calsyntenin 1)
- SARAF (store-operated calcium entry associated regulatory factor)
- IDS (iduronate 2-sulfatase)
- RAB11FIP1 (RAB11 family interacting protein 1)
- CD177 (CD177 molecule)
- ARL6IP1 (ARL6 interacting reticulophagy regulator 1)
- COL4A5 (collagen type IV alpha 5 chain)
- CFLAR (CASP8 and FADD like apoptosis regulator)
- RAPGEF2 (Rap guanine nucleotide exchange factor 2)
- PLEKHB2 (pleckstrin homology domain containing B2)
- SPTLC2 (serine palmitoyltransferase long chain base subunit 2)
- CD59 (CD59 molecule (CD59 blood group))
- SDC2 (syndecan 2)
- RNF114 (ring finger protein 114)
- ITGA2B (integrin subunit alpha 2b)
- CLU (clusterin)
- CD46 (CD46 molecule)
- ABI1 (abl interactor 1)
- ABCG1 (ATP binding cassette subfamily G member 1)
- TMBIM6 (transmembrane BAX inhibitor motif containing 6)
- PDIA5 (protein disulfide isomerase family A member 5)
- MARCHF6 (membrane associated ring-CH-type finger 6)
- C1QA (complement C1q A chain)
- DAPK1 (death associated protein kinase 1)
- TBC1D15 (TBC1 domain family member 15)
- MKRN1 (makorin ring finger protein 1)
- USP33 (ubiquitin specific peptidase 33)
- USP7 (ubiquitin specific peptidase 7)
- ADI1 (acireductone dioxygenase 1)
- STOM (stomatin)
- MAPRE2 (microtubule associated protein RP/EB family member 2)
- SF3B1 (splicing factor 3b subunit 1)
- FXR1 (FMR1 autosomal homolog 1)
- STYK1 (STY kinase 1)
- ZDHHC7 (zDHHC palmitoyltransferase 7)
- UGCG (UDP-glucose ceramide glucosyltransferase)
- P4HA1 (prolyl 4-hydroxylase subunit alpha 1)
- BTN3A2 (butyrophilin subfamily 3 member A2)
- ATP1B1 (ATPase Na+/K+ transporting subunit beta 1)
- BCAM (basal cell adhesion molecule (Lutheran blood group))
- RYBP (RING1 and YY1 binding protein)
- PHACTR2 (phosphatase and actin regulator 2)
- COQ8A (coenzyme Q8A)
- IFRD1 (interferon related developmental regulator 1)
- SGK1 (serum/glucocorticoid regulated kinase 1)
- ALCAM (activated leukocyte cell adhesion molecule)
- BAG3 (BAG cochaperone 3)
- ADAM28 (ADAM metallopeptidase domain 28)
- GMPR (guanosine monophosphate reductase)
- GPX3 (glutathione peroxidase 3)
- C1orf115 (chromosome 1 open reading frame 115)
- FNBP1 (formin binding protein 1)
- SECISBP2L (SECIS binding protein 2 like)
- KLHL24 (kelch like family member 24)
- HSPA1A (heat shock protein family A (Hsp70) member 1A)
- IL7R (interleukin 7 receptor)
- BNIP3L (BCL2 interacting protein 3 like)
- FBN2 (fibrillin 2)
- GLUL (glutamate-ammonia ligase)
- CYTH1 (cytohesin 1)
- P4HA2 (prolyl 4-hydroxylase subunit alpha 2)
- NEFH (neurofilament heavy chain)
- RARRES1 (retinoic acid receptor responder 1)
- TARP (TCR gamma alternate reading frame protein)
- HSPA13 (heat shock protein family A (Hsp70) member 13)
- GPRC5B (G protein-coupled receptor class C group 5 member B)
- SRSF5 (serine and arginine rich splicing factor 5)
- HECA (HECA ribonucleoprotein granule regulator)

Down-regulated or lower (140):
- TNC (tenascin C)
- UBE3C (ubiquitin protein ligase E3C)
- DDX21 (DExD-box helicase 21)
- DUSP5 (dual specificity phosphatase 5)
- NUTF2 (nuclear transport factor 2)
- FRY (FRY microtubule binding protein)
- PLAU (plasminogen activator, urokinase)
- DHRS2 (dehydrogenase/reductase 2)
- MPZL2 (myelin protein zero like 2)
- MRPL12 (mitochondrial ribosomal protein L12)
- TP53I3 (tumor protein p53 inducible protein 3)
- SERPINB9 (serpin family B member 9)
- COL14A1 (collagen type XIV alpha 1 chain)
- ASPN (asporin)
- ICAM1 (intercellular adhesion molecule 1)
- COL11A1 (collagen type XI alpha 1 chain)
- GALE (UDP-galactose-4-epimerase)
- CEP55 (centrosomal protein 55)
- RNF128 (ring finger protein 128)
- ASPH (aspartate beta-hydroxylase)
- PEG3 (paternally expressed 3)
- PLS3 (plastin 3)
- ARHGDIA (Rho GDP dissociation inhibitor alpha)
- ASCC3 (activating signal cointegrator 1 complex subunit 3)
- MYC (MYC proto-oncogene, bHLH transcription factor)
- NME1 (NME/NM23 nucleoside diphosphate kinase 1)
- MAN1A1 (mannosidase alpha class 1A member 1)
- NCAM1 (neural cell adhesion molecule 1)
- GATM (glycine amidinotransferase)
- LIPG (lipase G, endothelial type)
- APEX1 (apurinic/apyrimidinic endodeoxyribonuclease 1)
- ACTN1 (actinin alpha 1)
- SFRP1 (secreted frizzled related protein 1)
- TCFL5 (transcription factor like 5)
- THBS1 (thrombospondin 1)
- XBP1 (X-box binding protein 1)
- TIMM8B (translocase of inner mitochondrial membrane 8 homolog B)
- NHP2 (NHP2 ribonucleoprotein)
- AMDHD2 (amidohydrolase domain containing 2)
- SOX9 (SRY-box transcription factor 9)
- DESI1 (desumoylating isopeptidase 1)
- THBS2 (thrombospondin 2)
- MEA1 (male-enhanced antigen 1)
- ZDHHC6 (zDHHC palmitoyltransferase 6)
- ABCE1 (ATP binding cassette subfamily E member 1)
- BHLHE41 (basic helix-loop-helix family member e41)
- MAD2L1 (mitotic arrest deficient 2 like 1)
- IPO4 (importin 4)
- COL1A1 (collagen type I alpha 1 chain)
- CDC7 (cell division cycle 7)
- DUSP6 (dual specificity phosphatase 6)
- RHOB (ras homolog family member B)
- AKAP12 (A-kinase anchoring protein 12)
- LIF (LIF interleukin 6 family cytokine)
- FAM86B1 (family with sequence similarity 86 member B1 (gene/pseudogene))
- PTGER3 (prostaglandin E receptor 3)
- CXCL8 (C-X-C motif chemokine ligand 8)
- PPP2R3C (protein phosphatase 2 regulatory subunit B''gamma)
- ANKRD10 (ankyrin repeat domain 10)
- FAM216A (family with sequence similarity 216 member A)
- VCAN (versican)
- PDLIM4 (PDZ and LIM domain 4)
- MRPS33 (mitochondrial ribosomal protein S33)
- RRM2 (ribonucleotide reductase regulatory subunit M2)
- PTGIS (prostaglandin I2 synthase)
- NT5E (5'-nucleotidase ecto)
- PREB (prolactin regulatory element binding)
- ORMDL2 (ORMDL sphingolipid biosynthesis regulator 2)
- MXRA5 (matrix remodeling associated 5)
- INHBA (inhibin subunit beta A)
- DENND5A (DENN domain containing 5A)
- CDH11 (cadherin 11)
- NREP (neuronal regeneration related protein)
- F12 (coagulation factor XII)
- NDUFAF3 (NADH:ubiquinone oxidoreductase complex assembly factor 3)
- CXCL12 (C-X-C motif chemokine ligand 12)
- FABP5 (fatty acid binding protein 5)
- S100A6 (S100 calcium binding protein A6)
- CTPS1 (CTP synthase 1)
- MARCKSL1 (MARCKS like 1)
- COA4 (cytochrome c oxidase assembly factor 4 homolog)
- PHLDA1 (pleckstrin homology like domain family A member 1)
- PDGFRA (platelet derived growth factor receptor alpha)
- DPH2 (diphthamide biosynthesis 2)
- SULF1 (sulfatase 1)
- MCAM (melanoma cell adhesion molecule)
- POLR2L (RNA polymerase II, I and III subunit L)
- COL3A1 (collagen type III alpha 1 chain)
- BRCA1 (BRCA1 DNA repair associated)
- TMEM223 (transmembrane protein 223)
- UBE2A (ubiquitin conjugating enzyme E2 A)
- GTF3A (general transcription factor IIIA)
- COA3 (cytochrome c oxidase assembly factor 3)
- SRSF6 (serine and arginine rich splicing factor 6)
- CHST2 (carbohydrate sulfotransferase 2)
- KRT7 (keratin 7)
- TYMS (thymidylate synthetase)
- EMG1 (EMG1 N1-specific pseudouridine methyltransferase)
- MRPL24 (mitochondrial ribosomal protein L24)
- MPV17 (mitochondrial inner membrane protein MPV17)
- SNAI2 (snail family transcriptional repressor 2)
- SFRP4 (secreted frizzled related protein 4)
- KRT19 (keratin 19)
- CCND2 (cyclin D2)
- PLAAT3 (phospholipase A and acyltransferase 3)
- AGT (angiotensinogen)
- MGP (matrix Gla protein)
- SLC25A15 (solute carrier family 25 member 15)
- RWDD2B (RWD domain containing 2B)
- SCG5 (secretogranin V)
- CD24 (CD24 molecule)
- BAZ1A (bromodomain adjacent to zinc finger domain 1A)
- TNFRSF12A (TNF receptor superfamily member 12A)
- KRCC1 (lysine rich coiled-coil 1)
- LOC100505650
- MRPL57 (mitochondrial ribosomal protein L57)
- RUVBL1 (RuvB like AAA ATPase 1)
- LUM (lumican)
- THTPA (thiamine triphosphatase)
- SERPINE2 (serpin family E member 2)
- MAB21L2 (mab-21 like 2)
- RXYLT1 (ribitol xylosyltransferase 1)
- CNN3 (calponin 3)
- EFS (embryonal Fyn-associated substrate)
- UGT2B28 (UDP glucuronosyltransferase family 2 member B28)
- SERPINE1 (serpin family E member 1)
- ID1 (inhibitor of DNA binding 1)
- SERPINA1 (serpin family A member 1)
- ANKRD36B (ankyrin repeat domain 36B)
- COL5A2 (collagen type V alpha 2 chain)
- TLCD3A (TLC domain containing 3A)
- SRSF7 (serine and arginine rich splicing factor 7)
- MSLN (mesothelin)
- TAF10 (TATA-box binding protein associated factor 10)
- POSTN (periostin)
- SRM (spermidine synthase)
- IER3 (immediate early response 3)
- MXRA7 (matrix remodeling associated 7)
- CRIP1 (cysteine rich protein 1)
- OXLD1 (oxidoreductase like domain containing 1)
